CPC010 PC3 6H-BRD-K51155404-10.0
Homo sapiens, Enrichr library LINCS L1000 Chem Pert

Set type: genes differentially expressed after treatment with a drug or compound
Resource: https://clue.io/

Up-regulated or higher (28):
CAPN9 NRSN2 ALMS1 DTX2 RREB1 CAPN10 GYPA BRAP OPRM1 CCND2 LAMB4 NFX1 ITGA8 NR3C2 GJB3 SLC26A1 DCAF11 APOE AAK1 CEBPD ANK1 ZSWIM1 ACKR4 ASGR2 AURKA
TMT1A ZSCAN5A ICMT

Down-regulated or lower (18):
ATP2C1 JAG2 DBI RECK TIMM9 DDX4 DNM3 SIKE1 OXCT1 ASMTL ABCB6 JADE2 CALM1 NPRL2 CTNND1 CRISP3 MAPKAPK2 RELB
